Organism: Homo sapiens
Source: Enrichr library RummaGEO DrugPerturbations 2025 (part 1 of 2)
Set type: genes differentially expressed after treatment with a drug or compound
Resource: https://rummageo.com/

Up-regulated or higher (1491):
ZNF215, FOS, GAN, KSR1, RAET1G, UPK1B, CYP4F22, STK26, ATRNL1, SERPINI1, PHF21B, STX1A, PPP1R15A, YBX2, ENAH, CHRNA3, UBB, BACH2, TANC2, ZNF583, TMCC2, ZNF622, GOLGA7B, EIF4G2, ZNF780B,
EPB41L5, FOSB, GMNN, MAP2K3, PLEKHA1, FRRS1L, MSL3B, ZNF518B, DRC10, ANKRD42, VAMP7, NRGN, SERINC1, SHH, CLDN7, TMEM255B, RASSF8, ARID3B, PAIP2B, KCNH2, SEPHS2, SACK1G, BMP8A, FRMD5, RASD1,
BMP8B, ESX1, RYBP, SYT12, HOMER2, PODXL2, TESK1, GBX2, HOXB9, ERMP1, SGPL1, PARM1, ZFYVE1, GALP, TLL2, UAP1, SNRPN, BMERB1, EIF1, NOCT, SFRP1, NME5, CENPV, STK17A, RFPL4A,
SORBS1, SNPH, CXCL1, ITPRIP, AKT2, FZR1, IL18, PPP3CA, IRF6, TUBB4A, ATP6V1D, PCDHA12, ULK2, CSRNP1, TAFA4, SFMBT2, H1-10, TNNT1, DMBX1, TSPYL5, CPEB4, RNF182, ZNF185, CD83, CPM,
TUBA1A, ADA, HSPA4L, FOXI3, HOXB13, TAOK3, HSPA12A, EMD, ZCCHC7, ACTG1, SLC25A33, HSPH1, JPT1, SGTB, PNPLA2, FYRD1, ZBTB10, MID2, AAMDC, LYSMD4, TPD52, CGAS, HMOX1, PDLIM1, INA,
LRRC15, SMPDL3B, CDCP1, MMP17, MINPP1, GCHFR, ATF4, WSCD1, MT1X, S100A4, GPC4, SYTL4, KRTAP2-3, CYP1B1, RNF144B, SPAG1, NGFR, ZNF761, CBL, KLC3, REM1, CEBPG, ECEL1, BTG1, SMOX,
EFNB2, RAB3IP, CDKL2, MT1A, SLC35F3, PHOSPHO1, VILL, ARHGEF35, CARMIL2, PPM1L, PIGH, VDAC2, IGSF11, VAMP8, BAIAP3, CGN, ZNF711, LRRC28, SLC2A4, RTN3, EGFLAM, FBXO27, PCBP2, TMEM150C, NAP1L2,
MAPRE2, DIRAS1, XKRX, ANGPTL4, SLC25A4, TTYH2, SYNM, CCDC85C, PALM3, ARL13B, HERPUD1, ARL4A, SYBU, TMC6, MAD2L2, DNAJC1, SNX10, FABP5, TRIM36, GLS2, NUP62CL, REPS2, PLPPR3, RNF157, ZNF30,
DLGAP3, SERTAD2, FAM199X, VGF, KCNK5, CD68, TESC, ATP13A2, FKBP1B, ESAM, INTS6L, CCNB1IP1, CYBA, ASB6, EID2, GPR160, TES, RRAGC, NEDD4L, LIPG, MXI1, ZNF354C, RNF144A, DNM1, DUSP12,
ZRANB1, KCTD5, PPP2R2C, EFHD1, CEP70, MPV17L, TNFSF9, FCHSD1, RAB11FIP1, MYO1E, GUCY1B1, SNX2, DDX43, H2AJ, CCT2, SOWAHB, EHD4, EIF3J, SAP130, GADD45A, SOCS3, DNAJA4, SECISBP2L, H1-0, CDR2L,
UBE2E2, OAZ2, SLC38A3, EDA, SENP5, TPPP, MFAP2, SLC25A10, TBPL1, GLCCI1, TCP1, GDF15, HEYL, GNL2, LRRN1, KIDINS220, SPRED2, TMEM86A, MCTP1, TNFRSF1B, ATG101, GAREM2, SNAI1, VWA5A, USP53,
EMB, QNG1, ARIH1, GSTO2, REEP1, RPS24, MAP3K10, FMNL2, ZNF778, LAGE3, EPB41L4B, PDZD8, TTC39A, ROGDI, GRB10, MFSD2A, SLC6A8, VPS8, FZD9, SPRY4, PCDH10, PREB, SUSD3, SLC38A1, KHDRBS3,
PKIB, FYN, HIF1AN, RNF38, TAF4B, UPF3B, MPP7, SERPINE1, GLB1L2, LRRC8B, MICAL1, CHORDC1, SYN1, MYORG, HLA-E, MTHFD2, PHLDA2, PACC1, ZNRD2, LRFN1, KIF3C, CDK5R2, MNAT1, SLC66A2, MAP2K1,
PTPN3, MLF1, NMNAT2, GCC1, RANBP9, NUDT4, BSPRY, DDIT3, TLE3, ZFAND3, NFKB2, MAFK, HS6ST2, KANTR, SLC9A7, AGTR1, LHX5, SHOC2, CARS1, UBC, PAQR5, RIMS4, TOR1B, STOX1, KRT8,
SLC7A10, VCL, BAG1, FAM219A, ACADSB, RBP7, REEP2, VWA1, BICDL1, HHEX, KLHL26, PERP, PPM1G, EOLA2, OASL, RGS10, SELENOV, MYO6, ALDH1L2, LOC102724428, CMTM7, ABCB9, MXRA8, PIK3R3, EGFL7,
AP1S3, SLC19A3, YWHAQ, TRIM3, DLL3, PLEKHB1, PPP1R3C, ICAM1, DNM1L, SETD3, PABPC4, FGD6, RPRD1A, YES1, IDH3A, ZNF641, CHST2, KIAA0319, RWDD1, FGFR1OP2, GFPT2, INPP5A, STIMATE, SPICE1, NANOS1,
ZDHHC9, FOXA2, ENDOD1, ZNF780A, OSBPL10, NCAPG, FAM117A, TAC4, CCSER2, MAPK8, JAM3, SLC17A7, CRY1, CTSV, EIF3K, LIPH, YKT6, CDH15, SYT13, GPR155, OLFM2, SEPTIN6, ITGA6, CACUL1, NRARP,
NOMO1, PPP1R2, LMX1B, STPG1, RAB4A, FOXO4, PPA1, SH2D3C, LONP1, CES1, ZNF10, TFCP2L1, F2RL1, C12orf56, GAREM1, RADX, HMX3, NACAD, RHOF, FAM24B, MRPS34, CDYL2, FLVCR2, DSCAML1, PTGES2,
STX7, RDH13, TRAPPC6B, C1orf226, VIM, SESN3, SYTL2, MYEOV, FNBP1L, PRAME, ZCCHC12, ZNHIT6, CXADR, CABYR, PELI1, ANKRD6, ELL3, APLP2, CDKN2C, SOWAHC, GTF2B, SLC4A8, P2RY1, AKIRIN1, LRPPRC,
HEATR5A, NCOA3, HIP1R, ARHGAP26, GLDC, ABAT, WASF3, ZNF697, UBAP1, TPD52L1, CDPF1, TMPRSS2, NUP210, PLCXD2, SPINT2, IER2, LYNX1, DUSP8, EIF5A2, AFTPH, HOXA1, CRABP2, ZP3, ENPP4, DNAH14,
MOB2, SLITRK2, SH3BGRL2, H4C15, ULBP1, PRR13, ZNF277, LTA4H, ERN1, CSF1R, AQP3, GPR137B, PROS1, NAA10, ZFAND2A, CHRM4, BMP6, UBASH3B, PAWR, CRIP2, CCDC6, NAA30, AFDN, SLC60A2, DNAJC6,
SLC48A1, LCMT1, SLC16A10, CA8, FBLN1, SIRAL1, TRIM6-TRIM34, RASA4, R3HDM1, GARS1, SBK1, OXTR, ATP1B2, MYO1D, CADM4, OSBPL11, AKAP12, MAN1A1, PCDH9, NRAS, KCNQ2, ZSWIM6, IER3, MAPT, KIAA1958,
PLEK2, ZNF391, RHCG, ANOS1, IFFO2, PRKCH, PGAP2, GADD45B, OPHN1, SLC30A2, SNCB, GATA2, PSMC4, VGLL3, SLITRK3, HS3ST6, CCDC186, PDE2A, HAPSTR1, LAMC2, ACSL6, MMP1, LZTS1, HAP1, C2CD2L,
OSER1, MCC, EPHB6, RPS6KL1, TCEA3, LGMN, FZD5, NPAS1, ENTPD3, CACHD1, FOXO3, ALDOC, NPHP1, NHSL3, FAM162A, HBEGF, RAP1GAP, STXBP1, KDM1B, FGF5, GPRC5A, UNC5B, FBXO45, RALGAPA1, SFRP5,
MAFA, GALC, PDRG1, CSRNP2, NFATC1, EHD1, TMEM41B, ST8SIA4, RETREG1, SLC8A2, RFPL4AL1, CXCL8, THSD4, AMN1, TLCD3B, DTX1, RNF149, DLST, WFS1, ZBTB42, FBL, RHPN2, PAF1, FGD4, TBCB,
ARMCX1, EFCAB12, TNFRSF10D, ZNF329, IGF2, PABPC1, MXD1, PPM1E, HAND1, ITGB4, CACNG7, SEC14L5, TRIB1, KIF5C, SUSD4, PREPL, GDE1, EEF1A2, SLC41A2, RHOU, BCAS4, TBC1D30, TSPEAR, GOLT1A, ZNF385A,
DNAJB1, VWA5B2, SEMA6C, ULBP3, TRPV2, SUPT5H, DUSP9, CLCN2, SLC25A19, ANPEP, SLC6A15, ADNP2, NSG1, NTN1, LGALSL, C8orf88, PHETA1, ANKEF1, STN1, TRIM59, PITPNC1, DISP2, NAP1L5, ZSWIM5, RRAGD,
ASS1, SLC52A3, RP9, ERO1B, MMGT1, PODXL, MSRB1, PALD1, SESN2, DMKN, PPP1CC, CEP57L1, SAR1A, FIGNL1, FRA10AC1, NETO2, TRNP1, PID1, HSPA6, ANO5, DUSP5, KIF20B, SEMA4G, LARP1B, RMND5A,
BET1L, WNT9A, C1orf115, ATP6AP1, DDAH1, HSPA8, KIF1B, BBS5, SBNO1, SLC12A2, SHB, SERPINB9, SYP, HSPA1B, GCA, RSPO1, SSTR2, MCAM, ATOSB, CA2, HOMER1, EPOP, CAMK2G, PPP1R14A, NGEF,
ASAP3, ESYT3, HTATSF1, MTM1, ZNF677, FAM220A, UBE2S, ECHDC3, MMP16, CCNC, RHOB, PARD3, PPM1J, ZFP36, ANKRD34B, DNAJB6, TOR4A, HSPA2, RHBDD1, SLC30A1, JUND, IGFBPL1, SNF8, SOX8, SLC35E4,
RIGI, GPD1L, PDE3B, UPP1, LFNG, TTC9B, PKN1, HID1, NALF2, RAB3B, TXNL4A, FAM241A, LLGL2, RPS5, EEIG1, PPP4R4, CDON, BAIAP2, SVIL, SMAP1, LRCH2, MYEF2, B3GNT7, TUBB2A, GDA,
NHERF1, ZFAND4, TNFRSF11A, ADGRG1, DGKK, FGFR4, PLAG1, SEC11C, ARHGEF3, SAMD5, EFNA3, TGFA, HSP90AA1, PRXL2A, FMNL3, SDR16C5, IPO7, ATF7IP2, PELI3, ATP1B1, ZNF770, SLC30A3, IGF2BP1, EZR, EPHA7,
C7orf57, PPP1R12C, ARL15, POLR1E, SEMA3F, MYO5C, PLEKHG1, VSIR, FIBCD1, SHF, SFTPA2, RPL12, MED29, GALNT17, SCARB1, RGS16, GSKIP, CIB2, TOX4, TFDP2, FAM229B, DNAH3, SLC9A1, ALS2, KPNA4,
SYT1, DNAAF3, KRT18, WDR47, CHST11, KIF12, CPNE7, PRSS3, SALL2, TOB1, SLAIN1, EPHB3, RAB10, UNC5C, HABP4, TNFAIP3, HMGA1, TNKS2, NFASC, ITM2A, MOSPD1, ALAS1, SERAC1, CGRRF1, KIAA1191,
ZDHHC21, PRSS16, ARSI, PRKACB, SOX9, CETN2, NCEH1, DDAH2, CITED2, SNAPC1, ETV5, NCK2, PLXNA3, SPNS2, LCOR, SLC25A21, NDRG4, BEX5, RPAP3, GPR50, ARFGEF3, FIG4, TSC22D2, CLCN4, CLIP2,
PARP16, JAG1, CD81, OSBP2, PRKCZ, CTAGE8, EREG, PLEKHH2, CITED4, HES6, TUFT1, DACT3, CDV3, FAM184A, IL17RB, USP38, DSG2, DTNB, CCL5, REEP6, CHRNA5, ARHGAP4, MAP1LC3B, IL17RD, UBE2D4,
LPAR3, ABCA3, RCOR2, SLC2A13, ANKRD33B, MAPRE3, APOE, ATF3, WLS, AGTPBP1, CRYM, LRRC1, FUOM, PCDHB16, RND3, ABCG1, CHRNA4, AREG, SC5D, ELOVL7, MCU, TSPAN5, KHK, SIRT1, IRF8,
MAFF, DHRS2, CYP2R1, FAM222B, INTS15, PDGFB, CHKA, ASNS, WNT4, EPCAM, THEMIS2, TENT4B, CSRP1, CYB5R1, CD40, FAF1, HSF2, GRB2, SEMA6A, RET, B3GALNT1, FSCN1, GPRASP1, ARMH4, PRR5,
HSPA1A, GDPD5, SORL1, ASCC3, MICU1, ZNF184, CRABP1, MARVELD2, RTBDN, ACSL3, PIKFYVE, PIM2, SYCP2, NRXN2, PKP2, OCIAD2, SMIM10L2B, GALM, CCN5, ZFAND1, PLAGL1, GJA3, DEPDC7, ECH1, TBX18,
ARL4C, SMPD2, EFL1, PPY, TRPS1, MT1E, HERC5, PLS1, CACNA2D1, ETV1, EEPD1, SH3PXD2B, PPARG, UBAP2, ZNF546, TINCR, TMTC2, CLDN3, AGR2, B3GNT5, MNMIP1, NXPH3, H3-7, CAPN5, ABCG4,
KCNH3, SLC1A4, ABLIM2, CASZ1, SWAP70, SCYL2, SLC6A17, USP2, SLFN11, SYPL2, GRIK5, PDZD7, NUDT11, THBD, FAHD2B, AMIGO1, MICA, CTR9, CDKN1C, MAP7D2, FAM50A, PGRMC1, BBS9, IRF7, EPB41L2,
PRKAA2, TMEM98, SOX17, NIPSNAP1, ELOVL3, REXO2, NTAN1, PIK3AP1, F11R, RETSAT, ETS2, MAP7, ORC4, MUC3B, TMC4, GALNT10, FANK1, PLBD1, FHIP1B, RIOK3, PTGER4, XKR8, KLHL15, ADAP2, CBX4,
SEMA7A, BEX4, PI4K2A, RPS16, RYR1, ATG4A, BCL6, CDC34, TSPAN15, ZNF365, CORO1A, IRS2, PPL, FAM222A, CD24, TSPAN33, SLCO4A1, CCND2, BAG3, KRT19, ARG2, MFAP3L, TMCC3, GM2A, ZNF765,
DUSP15, BUD31, GRAMD1A, SUN1, FAM135A, HSD17B12, KLF4, FOXO6, CNNM4, ODF2L, SNCA, CCDC112, PRDM2, KNDC1, NDUFV3, ABTB2, PFKFB2, CYFIP2, SYT17, ELF3, TBC1D12, CEBPA, ZNF420, TESK2, PPP3CB,
ATP8A1, C19orf33, BAIAP2L1, GSTT1, RPLP1, RAB39B, PPFIBP2, CERS6, RPS6KA2, PHKA1, DUSP6, TC2N, CKB, AIF1L, SRPK2, SP6, PPP1R13B, CPLX1, SPINT1, CCDC126, MICB, MAPK8IP1, SLC29A4, PARD6G, GALNT6,
PKN2, CDIN1, CFAP300, MIPOL1, HTR1D, RPP25, CREB5, CAMSAP3, UCP2, SHTN1, CTDP1, RTKN2, SLC4A11, FXYD6-FXYD2, SYNGR2, EPB41, INTS13, CHAC1, HPCAL4, SNRNP48, MEF2C, PCSK1N, FBXO6, ZNF569, STAC2,
GATM, DFFA, INPP5F, MYPN, SIRT2, MARCHF3, LGALS8, MAP1LC3B2, CLTB, DAGLB, CNNM2, EIF4A3, HLA-DQB2, RORA, BCL10, SIGIRR, VSIG2, ADGRE2, PCDH7, SH2D5, PITHD1, ART5, CHCHD7, TIMM50, PDLIM4,
ZNF229, TDRKH, PTGES, NRIP3, RSPH4A, RIMS3, CDKN2D, TENT5B, FBXO2, MFSD12, MFGE8, FAM131C, SAMD4B, NXPH4, TPRN, RAB6B, WDR26, GGA2, FUT4, SMIM29, LDLRAD3, ELOVL4, GABRD, LACTB2, EFR3B,
LRRC75A, XPR1, ZNF211, DGKQ, CCNYL1, ANKS6, DOCK4, P4HA3, WASF1, SYT5, SLC12A6, PCDHGA5, RGMA, LRIG1, NKX6-2, RNF19B, WHRN, PGM2L1, APBB1, ISYNA1, EPS8L2, STK38L, CHMP4C, ANKRD1, LPCAT2,
MTSS1, CLDN4, SH2D3A, PRG2, FAM53C, TEX2, NT5E, ENPP5, ASRGL1, GRHL1, NBPF1, ZCCHC17, ZFP92, UNC13B, DNAJB2, TM7SF2, PTEN, RND1, CLDN1, CEP15, KCNG1, MARS2, PLTP, CLSTN1, SCIN,
ASMTL, ACTN4, CSPG4, SYN2, MAPK8IP2, PSD2, CALCOCO2, MAP9, YWHAG, GCGR, CCN2, LAMP2, JUP, DYNLL2, PAK4, RIMKLA, LMCD1, DYRK1B, ARHGAP44, CLDN10, TSPAN13, SERPINB1, CHEK2, KIRREL2, GATA4,
KBTBD8, ZNF214, RBM38, RPS12, RNF128, ZNF331, STIM1, ELMOD1, GJB2, FRMPD1, SH3RF2, AHNAK2, HES7, SPAG9, TMEM25, CYSTM1, ROPN1L, STK33, METAP2, MSX2, PLCE1, NUP98, CHRFAM7A, FBXO17, TTLL7,
H2BC12, ADGRG6, DRAP1, TMEM120B, ABLIM1, CLMN, ADAM11, CYB5R2, MARCHF8, OCLN, DEPTOR, RPL28, BRMS1L, ATP1A3, DPF1, FAM174B, MYL9, NFIA, CRACR2B, ABCD1, USP9X, ABCB1, STRBP, DLX4, JUN,
TSPYL1, SLIT3, UBTD1, FAM241B, DGKE, MYO1B, RNF168, LAMC3, GOLGA6L9, STK32C, LTBP3, CLTA, LAMP3, TNIK, GCH1, SPTAN1, BHLHE41, MINDY4, EML2, SLC45A4, PSAT1, RTL5, HEY2, BARX1, SKAP2,
GATA5, CSGALNACT2, WNT7B, B4GALNT3, RMC1, AGPAT4, GDF11, ARID5A, LCA5, ORMDL3, SPATS2L, RIPK2, TOR1AIP2, KATNA1, NR4A1, DAAM1, CEND1, COL1A1, HAS3, LSR, SLC16A1, NRBF2, ADRA1B, KIAA0040, BRI3BP,
ISM2, MGAT4A, CDKL5, ERBB3, SPRING1, SLC29A2, RPLP0, HOOK1, PADI2, ARC, HLTF, ENPP1, HMOX2, LYAR, ECHS1, LIMS2, CLASP1, PPP2R5B, TEX9, BIRC3, ACVR1C, LRRC3, STX11, JAG2, DLX3,
TUBB2B, TPRG1L, CYTH3, RAB3D, ARL6, SLC9A2, DPYSL5, TOMM5, SKI, RELA, BCORL1, PPP2R3A, HES2, ERRFI1, LRWD1, PLEKHG2, EFNB3, NFKBIB, SYT7, TENT5C, EIF5, KDM6A, SLC45A1, GPHN, FAM43A,
ASL, DMAP1, ULBP2, HSPA5, CCDC92, ZFP36L2, ASPNAT, FAM171B, PSMD8, LRRC20, TMEM170B, KLHL7, MERTK, NOLC1, HAPLN3, F8A1, FAM221A, CEP104, PPFIA1, FCHO1, TSPYL2, DACT2, ALOX15, HECA, NMRK1,
TCF7L1, QSOX1, PPP1R14C, MORC4, SPIRE1, GDI1, NKD2, PDE10A, MST1R, ELOVL2, TMEM74, COTL1, PPP1R1B, CEP131, PLEKHA7, PGM3, RHOG, TOX2, PTPRH, C1QL4, CHRNB2, PLCG2, OSBPL6, SLC8B1, REPS1,
QPCT, AVPI1, DBNDD1, CALM1, GAB2, CCDC74A, RCOR1, RAP2B, RBM11, RNASET2, LOC102724023, DNER, PCDH1, STARD5, AGFG2, TGM2

Down-regulated or lower (1765):
C11orf68, TMEM138, OLFML2B, PPIA, TMEM80, TMEM208, TMEM164, SRSF3, EIF3D, ARHGAP31, COG7, FANCD2, ANGEL2, TADA3, ALG10B, MRPS7, NUDT15, SUMO2, TM9SF2, SUCLG2, PTPRJ, SCARA3, ZC3HC1, EMG1, GPX8,
CKAP2, TFPI2, SMARCC1, CPQ, RTL6, LANCL1, CERK, UQCR10, ARMC9, URM1, PRC1, SP3, ALYREF, WDR83OS, XRCC5, SET, MMUT, FMC1-LUC7L2, PAMR1, TIMCC, HMGN1, CAPN1, DDX23, PITX2, MGME1,
DPH5, ZRANB2, FSTL1, TMTC1, PLPP4, GEMIN4, PFAS, PCIF1, SASS6, CTSA, UCHL1, PRKD3, SOCS5, CPED1, KIFC3, BCAT1, TMPRSS4, TRPC4AP, TRIOBP, RAB2A, MORF4L1, DOCK10, PSMA1, CKLF, ZFP36L1,
SEMA5A, ANKRD13C, DNAJC7, CIRSR, INTS9, MRPS27, FEN1, PARVA, LAMTOR5, SMOX, SMIM11, GPNMB, KLHL9, PPIF, DBF4B, GLIPR1, EID1, CD276, TBL1XR1, NUF2, RBM23, SLC16A4, MGST1, PGAM4, NEDD4,
SEC24D, NAXD, IRF1, PTPN9, DDX17, PIP4K2B, ZNF549, ATRAID, CD2BP2, KRIT1, ATP9A, MRFAP1L1, POLE3, GTF2IRD2B, SLC46A3, SLC25A37, GCLM, PALLD, MAT2A, CLCC1, LZTS2, SLC35A4, SUMF1, EIF2S3, TMEM250

Gene list: GSE142210 9 V 0 PANOBINOSTAT HUMAN
Study: GSE142210
